# Ags Transfected Mfap2 Shrna GSE114796 1

Organism: Homo sapiens
Source: Enrichr library RNAseq Automatic GEO Signatures Human
Set type: genes differentially expressed between conditions of a GEO RNA-seq study

Up-regulated or higher (250):
ABHD14B, AC007325.2, ACTA2, ADGRF1, AKR7A3, AL513523.1, AL513523.2, AL589743.1, ALDH3A1, ALOX5, ALS2CL, AMIGO3, APOBEC3H, APOL1, AQP3, ARHGAP24, ASNS, ASPHD1, ATF5, ATP6V0E1, B3GAT3, B4GALT2, BBC3, BPIFB1, CCDC51,
CCK, CEACAM1, CEACAM19, CEACAM5, CEACAM6, CFB, CFI, CH507-9B2.9, CKMT1A, CLTB, CLU, CMPK2, COL16A1, COMMD4, COMTD1, CPLX1, CPNE7, CRIP2, CRLS1, CSF1R, CTD-2369P2.12, CTSH, CTXN1, CYB5D2, CYP2J2,
CYSTM1, DDB2, DDX60, DDX60L, DECR2, DHRS1, DHRS3, DHX58, DMBT1, DNPH1, DPEP1, DRC12, DTX1, DUS1L, DYNLT1, E2F1, EGR1, EMP3, ERLN, FAM162A, FDFT1, FDPS, FDXR, FGA, FGB,
FGG, FLT3LG, FOS, FST, FXYD3, GALK1, GBP1, GDF15, GFUS, GPX2, GSDMB, GSTZ1, H1-2, H2AC19, H2BC12, H2BC5, HABP2, HABP4, HAGHL, HELZ2, HHLA1, HHLA2, HLA-B, HLA-DMA, HLA-F,
HMGCS1, HPDL, IFI16, IFI27, IFI35, IFI44, IFI6, IFIH1, IFIT1, IFIT2, IFIT3, IFIT5, IFITM1, IFITM2, IFITM3, IFNL1, IGFBP5, IGFL2, IL32, IRF7, IRF9, ISG15, ISG20, JUND, KRT6A,
LA16C-306E5.2, LAMP3, LGALS9, LPCAT4, MACROD1, MC1R, MELTF, MMAB, MMP24OS, MRPS21, MRPS34, MT-ATP8, MT-ND6, MTND2P28, MUC1, MUC13, MVD, MVK, MX2, NAGLU, NAPSB, NBL1, NDUFA7, NLRC5, NME1,
NME3, NNMT, NPDC1, NSMF, OAF, OAS1, OAS2, OASL, OLFM2, OLFM4, OR7E38P, OXLD1, P2RY11, PARP10, PARP12, PCSK5, PGLS, PIDD1, PKMYT1, PLA2G2A, PLA2G4B, PLAAT2, PLAAT4, PLAUR, PLLP,
PLSCR1, PML, PNP, PPIB, PRR15L, PSMB10, PSMB9, PSME2, PYURF, RABAC1, RAMP1, RASIP1, RBCK1, REC8, REG1A, REG4, RHOBTB1, RIGI, RP11-134F2.8, RP11-159D12.5, RP11-231C14.4, RP11-2C24.9, RP11-411B6.6, RP5-850E9.3, RPL32P29,
RPP25L, RSAD2, S100A2, S100P, SAMD9L, SERPINB2, SERPING1, SFN, SHC2, SHFL, SIL1, SLC29A2, SLC33A2, SLC4A4, SLPI, SMIM11B, SNHG32, SNX18P3, SPINK1, SPINK5, SPIRE2, SPRR2D, TACSTD2, TAP2, TBC1D3H,
TBC1D3L, TEX264, THEM6, TKFC, TMEM129, TMEM134, TMEM265, TMEM35B, TMEM80, TMT1B, TRAPPC6A, TRIM21, TRIM22, TSPO, TST, TTN, UBE2L6, VASH1, YDJC, ZACN, ZDHHC12, ZDHHC24, ZMYND15, ZNF165, ZNF837

Down-regulated or lower (250):
SMG1P3, ERRFI1, BAZ2B, ASAP2, ROR1, RGPD8, BTBD8, MAN1A2, ARHGAP18, CBX1, RP11-574F21.3, KLF7, ITSN1, PPP1R3B, CCDC186, STK38L, BLOC1S5, MICAL2, SMIM11, B3GALNT2, SLCO2A1, SOS2, PTK2, EXOC4, SPTY2D1,
NRP1, ARID4B, DIAPH3, NKD1, AGL, ENAH, MALT1, RAB8B, KIF2A, CCDC88A, GNL3L, ZBED6, ZBTB38, SMC5, NRP2, SMC2, CFAP92, UHMK1, BBX, PGM2L1, PER1, PLA2G4A, NUDT4P2, PHC1P1, UBXN2B,
ZNF552, HERC2P3, HIF1A, PRKACB, CEP350, MACROH2A1, JMJD7-PLA2G4B, EPB41, PIK3R1, XIAP, LIFR, CEP170, PCYOX1, BIVM-ERCC5, IDE, LCA5, ANKRD18EP, RP11-449H3.3, EVI5, PDGFRA, NR1D2, TET2, TCAF1P1, ZBTB21, BNIP2,
CNTRL, COL1A1, DPYSL3, RHOU, ITGA2, RP11-544M22.13, KAT6A, GASK1B, TRIM16L, GNPTAB, AC013461.1, MMD, MFAP3, RASGRP1, AL109923.1, SLC39A10, POF1B, SLC26A2, LDLR, ADAM10, ARRB1, RNF169, FBXO30, EXOC5, FGD6,
TGOLN2, MTMR6, RASGRF2, KTN1, STX17, PSD3, DOCK4, NXPE3, NAV2, NUDT4, FILIP1L, ENTPD7, LAMP2, SSR1, GAB1, CHM, CEP170P1, FNIP2, MAP1B, SKIC3, HEATR5A, ADAMTSL2, TEAD1, LY75-CD302, FCF1,
GPC4, NEDD9, MTPN, ZNF28, CCNG2, APBB2, ZC3HAV1L, ASCC3, CDC27, ROCK1, NUDT4B, SLC6A6, UBE4B, SACK1B, MILR1, USP37, MED1, ZDHHC2, H3P6, CTNNAL1, NIPBL, RP11-529K1.3, KPNA3, PKP2, MTMR12,
TEF, JMJD1C, S1PR3, PRR11, BMAL2, ZDHHC20, MAGT1, CCNJ, PHF6, PTPN1, TUFT1, BZW1P2, FNDC3B, LMBR1, SDC1, UBA6, AC090094.1, NHS, DTWD2, ATP7A, LIPG, TMF1, C8orf44-SGK3, GNS, CEP192,
PTPRK, VEZF1, ADAM17, ATRX, CRY1, SMCR8, AMIGO2, LIMS1, SNCAIP, ARFGEF1, FPR3, CLSPN, RP11-463D19.2, VPS13C, RP11-407N17.3, CDH17, GTF2H2C, ZSCAN31, ZNF106, CDKN2B, PLEKHA2, SEMA3C, ZNF608, KDM7A, ECT2,
TRIM2, DAAM1, DOCK11, ITGAV, IL17RD, GULP1, RP11-244H3.4, PHACTR2, SEPTIN11, CNN3, PJA2, DNMBP, AKAP5, UBXN7, YTHDF3, SERINC5, PIKFYVE, POGLUT3, NBEAL1, ROCK2, GCOM1, TRPM7, PDP2, ARNT, MPHOSPH9,
ASXL2, F3, TNPO1, SMARCC1, LNX1, OR2C3, PER3, THBS1, RP11-438J1.1, LTN1, ANO6, CHI3L1, SLC25A24, TGFBI, DENND4C, TCF4, NRAS, SP4, GCC2, GNG12, TCTN2, PPFIBP1, REST, COG6, CTTNBP2NL

Study: GSE114796
